CPC014 HA1E 6H-s1170-10.0
Homo sapiens, Enrichr library LINCS L1000 Chem Pert

Set type: genes differentially expressed after treatment with a drug or compound
Resource: https://clue.io/

Up-regulated or higher (73):
- ADCY9 (adenylate cyclase 9)
- AGRN (agrin)
- ANKRD27 (ankyrin repeat domain 27)
- APRT (adenine phosphoribosyltransferase)
- ASTE1 (asteroid structure-specific endonuclease 1)
- ATP6V0A1 (ATPase H+ transporting V0 subunit a1)
- C2CD2L (C2CD2 like)
- CAPN10 (calpain 10)
- CASC3 (CASC3 exon junction complex subunit)
- CCNA2 (cyclin A2)
- CCT6A (chaperonin containing TCP1 subunit 6A)
- CDC45 (cell division cycle 45)
- CLASP2 (cytoplasmic linker associated protein 2)
- CLEC4A (C-type lectin domain family 4 member A)
- COCH (cochlin)
- COPS8 (COP9 signalosome subunit 8)
- CYP1A2 (cytochrome P450 family 1 subfamily A member 2)
- DKFZP434A062 (uncharacterized LOC26102)
- DSG2 (desmoglein 2)
- DST (dystonin)
- EDA (ectodysplasin A)
- EHD2 (EH domain containing 2)
- EID1 (EP300 interacting inhibitor of differentiation 1)
- ELP4 (elongator acetyltransferase complex subunit 4)
- EPS15 (epidermal growth factor receptor pathway substrate 15)
- FRS2 (fibroblast growth factor receptor substrate 2)
- FZD9 (frizzled class receptor 9)
- GPATCH3 (G-patch domain containing 3)
- GPER1 (G protein-coupled estrogen receptor 1)
- HBS1L (HBS1 like translational GTPase)
- HSPG2 (heparan sulfate proteoglycan 2)
- HUNK (hormonally up-regulated Neu-associated kinase)
- HUS1 (HUS1 checkpoint clamp component)
- IFT122 (intraflagellar transport 122)
- IL17RC (interleukin 17 receptor C)
- INHBE (inhibin subunit beta E)
- INVS (inversin)
- KCND3 (potassium voltage-gated channel subfamily D member 3)
- LAMP2 (lysosome associated membrane protein 2)
- LSM14A (LSM14A mRNA processing body assembly factor)
- MAP2K2 (mitogen-activated protein kinase kinase 2)
- MAP7D1 (MAP7 domain containing 1)
- MARS1 (methionyl-tRNA synthetase 1)
- MEAK7 (MTOR associated protein MEAK7)
- MEIS3P1 (Meis homeobox 3 pseudogene 1)
- MTMR7 (myotubularin related protein 7)
- NBR1 (NBR1 autophagy cargo receptor)
- NCR3 (natural cytotoxicity triggering receptor 3)
- NOTCH1 (notch receptor 1)
- NPAS2 (neuronal PAS domain protein 2)
- NR0B1 (nuclear receptor subfamily 0 group B member 1)
- NR0B2 (nuclear receptor subfamily 0 group B member 2)
- NR4A3 (nuclear receptor subfamily 4 group A member 3)
- PHC1 (polyhomeotic homolog 1)
- PKP3 (plakophilin 3)
- PPFIBP1 (PPFIB scaffold protein 1)
- PRDM5 (PR/SET domain 5)
- PRR14 (proline rich 14)
- PRX (periaxin)
- PTK2B (protein tyrosine kinase 2 beta)
- PTMA (prothymosin alpha)
- RELB (RELB proto-oncogene, NF-kB subunit)
- TADA3 (transcriptional adaptor 3)
- TAF6 (TATA-box binding protein associated factor 6)
- TBC1D1 (TBC1 domain family member 1)
- TFDP1 (transcription factor Dp-1)
- TLCD3A (TLC domain containing 3A)
- VCAM1 (vascular cell adhesion molecule 1)
- WASHC3 (WASH complex subunit 3)
- ZNF287 (zinc finger protein 287)
- ZNF329 (zinc finger protein 329)
- ZNF407 (zinc finger protein 407)
- ZNF821 (zinc finger protein 821)

Down-regulated or lower (122):
- ABCA5 (ATP binding cassette subfamily A member 5)
- ABCA6 (ATP binding cassette subfamily A member 6)
- ADCY2 (adenylate cyclase 2)
- AGL (amylo-alpha-1,6-glucosidase and 4-alpha-glucanotransferase)
- AKR1B1 (aldo-keto reductase family 1 member B)
- ALDH6A1 (aldehyde dehydrogenase 6 family member A1)
- AMACR (alpha-methylacyl-CoA racemase)
- ANXA11 (annexin A11)
- AOX1 (aldehyde oxidase 1)
- AP1M2 (adaptor related protein complex 1 subunit mu 2)
- AQP1 (aquaporin 1 (Colton blood group))
- ARHGAP25 (Rho GTPase activating protein 25)
- ARHGEF17 (Rho guanine nucleotide exchange factor 17)
- ARID5B (AT-rich interaction domain 5B)
- ARRB2 (arrestin beta 2)
- ASGR2 (asialoglycoprotein receptor 2)
- ASMT (acetylserotonin O-methyltransferase)
- ATG3 (autophagy related 3)
- ATN1 (atrophin 1)
- ATP2C1 (ATPase secretory pathway Ca2+ transporting 1)
- ATP6V1D (ATPase H+ transporting V1 subunit D)
- ATXN2L (ataxin 2 like)
- BBX (BBX high mobility group box domain containing)
- BCR (BCR activator of RhoGEF and GTPase)
- BHLHE40 (basic helix-loop-helix family member e40)
- BIRC7 (baculoviral IAP repeat containing 7)
- BLVRB (biliverdin reductase B)
- C11orf71 (chromosome 11 open reading frame 71)
- C2 (complement C2)
- CA4 (carbonic anhydrase 4)
- CACNB1 (calcium voltage-gated channel auxiliary subunit beta 1)
- CACNG4 (calcium voltage-gated channel auxiliary subunit gamma 4)
- CALM1 (calmodulin 1)
- CAMK1G (calcium/calmodulin dependent protein kinase IG)
- CAPRIN2 (caprin family member 2)
- CARMIL1 (capping protein regulator and myosin 1 linker 1)
- CCDC59 (coiled-coil domain containing 59)
- CCL5 (C-C motif chemokine ligand 5)
- CDC14B (cell division cycle 14B)
- CDC40 (cell division cycle 40)
- CENPS (centromere protein S)
- CEP131 (centrosomal protein 131)
- CHD7 (chromodomain helicase DNA binding protein 7)
- CITED2 (Cbp/p300 interacting transactivator with ED-rich tail 2)
- CLDN7 (claudin 7)
- CLN8 (CLN8 transmembrane ER and ERGIC protein)
- COL6A1 (collagen type VI alpha 1 chain)
- COPZ2 (coat protein complex I subunit zeta 2)
- CPNE6 (copine 6)
- CREB1 (cAMP responsive element binding protein 1)
- CTNNA1 (catenin alpha 1)
- CUL4B (cullin 4B)
- CUL5 (cullin 5)
- CYP2A6 (cytochrome P450 family 2 subfamily A member 6)
- DDR1 (discoidin domain receptor tyrosine kinase 1)
- DGCR11 (DiGeorge syndrome critical region gene 11)
- DKK3 (dickkopf Wnt signaling pathway inhibitor 3)
- DNPH1 (2'-deoxynucleoside 5'-phosphate N-hydrolase 1)
- DOCK5 (dedicator of cytokinesis 5)
- DPH2 (diphthamide biosynthesis 2)
- DPY19L2P2 (DPY19L2 pseudogene 2)
- EBLN2 (endogenous Bornavirus like nucleoprotein 2)
- EGLN2 (egl-9 family hypoxia inducible factor 2)
- EGR1 (early growth response 1)
- EHMT1 (euchromatic histone lysine methyltransferase 1)
- EIF2B3 (eukaryotic translation initiation factor 2B subunit gamma)
- EIF4E2 (eukaryotic translation initiation factor 4E family member 2)
- ENPP1 (ectonucleotide pyrophosphatase/phosphodiesterase 1)
- EPHA3 (EPH receptor A3)
- ERBB2 (erb-b2 receptor tyrosine kinase 2)
- F11R (F11 receptor)
- FAM149B1 (family with sequence similarity 149 member B1)
- FAM153A (family with sequence similarity 153 member A)
- FDFT1 (farnesyl-diphosphate farnesyltransferase 1)
- FGA (fibrinogen alpha chain)
- FGF5 (fibroblast growth factor 5)
- FMO2 (flavin containing dimethylaniline monoxygenase 2)
- FUBP1 (far upstream element binding protein 1)
- FXYD5 (FXYD domain containing ion transport regulator 5)
- GABRR2 (gamma-aminobutyric acid type A receptor subunit rho2)
- GATA3 (GATA binding protein 3)
- GGA1 (golgi associated, gamma adaptin ear containing, ARF binding protein 1)
- GNA11 (G protein subunit alpha 11)
- GNB2 (G protein subunit beta 2)
- H2BC8 (H2B clustered histone 8)
- H4C4 (H4 clustered histone 4)
- HCN2 (hyperpolarization activated cyclic nucleotide gated potassium and sodium channel 2)
- HDAC6 (histone deacetylase 6)
- HKDC1 (hexokinase domain containing 1)
- HLA-DMA (major histocompatibility complex, class II, DM alpha)
- HLA-DRA (major histocompatibility complex, class II, DR alpha)
- HLF (HLF transcription factor, PAR bZIP family member)
- HNRNPAB (heterogeneous nuclear ribonucleoprotein A/B)
- HOMER2 (homer scaffold protein 2)
- HSP90AA1 (heat shock protein 90 alpha family class A member 1)
- IL13RA1 (interleukin 13 receptor subunit alpha 1)
- KNOP1 (lysine rich nucleolar protein 1)
- LAMP5 (lysosome associated membrane protein 5)
- LDLRAD4 (low density lipoprotein receptor class A domain containing 4)
- LINC01565 (long independently transcribed non-coding RNA 1565)
- LRP10 (LDL receptor related protein 10)
- NALF1 (NALCN channel auxiliary factor 1)
- NOP14-AS1 (NOP14 antisense RNA 1)
- NUP62 (nucleoporin 62)
- PRCP (prolylcarboxypeptidase)
- PSMD9 (proteasome 26S subunit, non-ATPase 9)
- PTPN1 (protein tyrosine phosphatase non-receptor type 1)
- REX1BD (required for excision 1-B domain containing)
- RGS10 (regulator of G protein signaling 10)
- SH3BP5 (SH3 domain binding protein 5)
- SLC25A5 (solute carrier family 25 member 5)
- SLC5A6 (solute carrier family 5 member 6)
- SMNDC1 (survival motor neuron domain containing 1)
- TCERG1 (transcription elongation regulator 1)
- TOP2A (DNA topoisomerase II alpha)
- TSKU (tsukushi, small leucine rich proteoglycan)
- UBQLN2 (ubiquilin 2)
- WNT6 (Wnt family member 6)
- ZNF148 (zinc finger protein 148)
- ZPBP (zona pellucida binding protein)
- ZSCAN12 (zinc finger and SCAN domain containing 12)
- ZYX (zyxin)
